# GSE115919 1 V 0 GLUTATHIONE MOUSE

Organism: Mus musculus
Source: Enrichr library RummaGEO DrugPerturbations 2025
Set type: genes differentially expressed after treatment with a drug or compound
Resource: https://rummageo.com/

Down-regulated or lower (9):
- Aldh1b1 (aldehyde dehydrogenase 1 family, member B1)
- Cacna2d1 (calcium channel, voltage-dependent, alpha2/delta subunit 1)
- Ephb6 (Eph receptor B6)
- Gatm (glycine amidinotransferase (L-arginine:glycine amidinotransferase))
- Gnai1 (G protein subunit alpha i1)
- Gtf2ird1 (general transcription factor II I repeat domain-containing 1)
- Nucb1 (nucleobindin 1)
- Ptov1 (prostate tumor over expressed gene 1)
- Zfp518b (zinc finger protein 518B)

Study: GSE115919
